Organism: Homo sapiens
Source: Harmonizome dataset Sci-Plex Drug Perturbation Signatures
Set type: drug perturbation
Association: gene-drug perturbation associations by differential expression of gene following drug perturbation
Measurement: gene expression by RNA-seq

Increased expression (500):
ALDH3A1, MDM2, ABTB3, PTPRM, ALDH1A1, PAPPA, FLNB, SPTBN1, MYO1E, MYOF, IMMP2L, AOPEP, ZBTB20, WWC1, PCDH9, ACTN4, MPG, EPB41L1, SIPA1L3, AKR1C2, ANXA4, TNS3, UBE2H, MAP7, DST,
RBM47, PARD3, GLIS3, CA12, KRT7, BAZ2B, RPLP1, TGFBI, AKR1C3, CPEB4, TXNRD1, MAML3, MBD5, TRAM1, EXOC4, GALNT10, ANXA2, MED13L, TBC1D5, S100A10, HSPA5, FTL, RFX7, HECW1, AHNAK2,
TCF7L2, KYNU, ACLY, ASTN2, NFAT5, MICU1, GCNT2, RSRC1, SMAD3, LGR4, ATXN7L1, TM4SF20, PLEC, NCOA3, CCND3, TEAD1, LIMCH1, OSBPL9, BICC1, CUEDC1, SYT1, VGLL4, ERC2, BCL2L1, DNM1,
PDE4D, HP1BP3, CYRIB, TRAPPC9, MLLT3, LRP10, PHF14, SMIM29, KRT8, PRAG1, PTPRJ, RAB10, MYO10, LNPEP, HKDC1, SPATS2L, AHNAK, RPS19, PDZD8, FGD4, LAMB1, KDELR1, COL5A2, IGSF11, RBMS1,
NEDD4L, SLC35F3, PFN1, RNF213, PRKCA, SIL1, STOM, NIPBL, PRKAG2, PDE10A, ZSWIM6, RGS17, CAMK1D, ZNF207, RBM20, TNFRSF10B, TFDP2, POLR1A, HNF1B, TP63, NCOA6, CCND1, TBL1XR1, INPP4B, AFF1,
SOCS6, ZNF609, DDB2, CLU, ALCAM, ADAM9, SLC38A7, RPS4X, MAST4, GTF3C1, NBEA, STRN3, TSPAN4, TP53I3, AUH, TAX1BP1, PTK2B, SLC39A11, TNKS2, ACVR1, COG5, DOCK5, HSP90B1, DIAPH1, ASCC3,
FER, NT5C2, STAT6, UEVLD, PDE3A, AAGAB, PBX1, PDGFD, RERE, GOLPH3L, GCLC, XPR1, CHD9, ABTB2, RBM41, RBMS2, TANC1, PLCD3, FASN, DCBLD2, BBS4, DSCAM, SGCD, HOOK3, ACYP2,
MAP1B, SLC6A6, RBPMS, S100A6, MAGT1, CELSR1, FLNA, PIGF, UTRN, NARS2, ATP2A2, RPL3, ARHGAP24, ZCCHC10, DENR, ZC3H3, SLC35D1, ATP2B1, MDM4, NUP205, COL4A5, CPEB2, PSMC5, PCYOX1, GNAQ,
SDC1, ARID1A, LLGL2, RDX, MUC13, REV3L, NTRK3, TMEM230, AP1S3, SYNGAP1, MCU, PIP5K1A, LAMC1, CPLANE1, ENO1, ALDH3B1, MARCHF7, ANXA11, NIBAN2, EI24, SMIM14, CARNMT1, TUT7, MBNL2, GATAD2B,
JAK1, ASXL2, RHOT1, P3H2, EBF1, CXXC1, PLCL2, RHBDD2, GNG12, ST6GAL2, FAM13A, TIGAR, FRAS1, PPM1D, CHORDC1, WDR59, LARP4, ANXA13, CCNI, SIGMAR1, CARMIL1, CDPF1, SMIM44, CDC42SE2, WWTR1,
TRPM7, UBE4B, OGFOD1, PPP3CA, QKI, CDK13, TMEM106B, BCAS1, PHACTR4, IL18, SSR1, UGDH, SACK1H, RALGAPB, SSH2, UBR1, SRGAP2, LACTB2, RPL4, SOCS5, MFSD6, KIAA0319, NUP160, TRIR, PDLIM1,
NUCB1, UBE2G1, SERPINE1, KPNA6, BABAM2, UBE3A, ATXN10, MYEOV, CLCN3, PPM1H, FAM149B1, SLC39A10, FBXW8, GOLGB1, ST8SIA4, CHCHD3, CSNK1A1, DNMBP, MLLT10, REPS1, MGST1, XPC, KRT18, ATAD1, LCOR,
SENP6, SULF2, IFNAR2, IGFBP4, RPS8, SRC, ALPK2, CPSF2, PROC, CELSR2, MBTPS1, FBXO22, ZNF292, MYH9, EXOC6B, DOP1A, WNT7B, CRTC3, MIA2, TPCN1, IGF2BP2, ACAD10, PIBF1, NSD1, DAPK1,
ANXA1, PTPN13, PPP4R3A, SRSF4, PNKD, MTA3, IGFBP3, PELI2, MAP2K4, MAP2K5, SWAP70, CTPS1, ATP2B4, TGFBR2, PRNP, CDC123, FDXR, SLC7A6, TMEM260, CDH17, DNAJC3, SFSWAP, MAGI3, KIAA0586, EDEM2,
TNFAIP2, FADS2, ITSN2, NDUFA1, SEC31A, TMBIM4, PRKD1, PPFIBP1, ZNF573, OPA3, RNF216, FBXW5, ATE1, GPATCH2, UTP20, BMAL1, ENTREP2, G3BP2, PLD3, MARK3, NUDT5, PPP1R12A, RTF2, MAP3K8, NDUFS6,
APTX, ZFP36L1, MCFD2, GSK3B, TACR1, RPL35A, TOP2B, ITPA, CHUK, SLC38A10, NEDD9, AKR1B1, BRMS1L, MAP2K6, FKBP15, TOP6BL, VAPA, ASPH, IL6R, TGIF1, FRYL, ZNF407, PSPC1, UBE2Z, N4BP1,
NPAS2, ERN1, PDXK, KIRREL3, RFX3, ARHGAP21, PIK3C2B, SMARCAL1, RORA, KTN1, FRMD5, SRGN, DENND4A, UBASH3B, AMIGO2, ZNF251, FASTKD1, PCNX2, RNF170, AKR1C1, FAM135A, FTO, RTN4RL2, RNF145, LCMT1,
GTF3C3, TIAM2, TXNDC15, PNO1, PRICKLE2, HECTD2, PPP1R21, ATRX, STAT1, SCD, BHLHE40, LEPROTL1, SMG6, SLC25A33, GNAI1, AMBRA1, BMPR2, OS9, TRMT112, NAV3, FMR1, ACO1, GRIN2B, SKIC3, CREB3L2,
RNFT2, CHLSN, ARHGEF11, SESN1, MRPS27, ZFAND6, PROSER2, NRDC, ANO6, PLCH1, RSPRY1, ABCA2, VPS41, ARSL, PDIA6, BRD7, TKT, USP14, SOS2, TRAK1, DGKD, RPE, COPA, PTPRF, DDX60L,
YBX3, TET1, KIDINS220, ORC4, SLC9D1, SPECC1, ESF1, NT5DC1, CTSA, COMMD1, PHB1, UNC93B1, NAV2, BAX, APOBEC3C, GDAP1, B4GALT5, NRP1, IFT81, CSNK1G2, AP2A1, TSC1, RBCK1, OSGIN2, MIPOL1

Decreased expression (500):
MUC5AC, PTGR1, GAPDH, KRT81, MKI67, CNTNAP3B, MTUS1, LPGAT1, MUC5B, BIRC6, GPCPD1, FNDC3B, PKM, YWHAE, CEACAM6, CLIP2, ABCC3, PDE8A, HIP1, PHGDH, KANK1, ARHGEF28, EIF4G3, GRAMD1A, TOP2A,
RHPN2, EPHX1, EFNA5, UBL4A, LARP1, TBL1X, EZR, RPL18, CUX1, BAIAP2L1, CNKSR3, NR6A1, CALD1, CAPNS1, TAF15, METTL16, MYO19, VDAC2, UBE2R2, POLK, FCGBP, PMEPA1, ROBO1, CACNA1D, HIF1A,
MAP3K14, RBM39, POLA1, XIAP, ATP1B3, IPO9, DENND1A, NCOA2, THOC2, POTEF, HIPK2, RABEP1, ZMYM2, TPR, GNPDA1, PTMS, PDS5A, TNPO1, RBM6, ZCCHC7, SMG1, FARS2, AGR2, WWOX, GPATCH8,
PUM2, DIS3L, HSP90AA1, BRIP1, RAD51B, AKAP12, PATJ, IGF2BP3, KPNB1, CERS6, IRS2, SLC38A1, BLVRB, MORF4L2, HNRNPC, RTN4, TRIM33, RBL1, VCP, SETD5, RBFOX3, TACC1, PRPF8, MYADM, CEP128,
NUP98, TPX2, TPM4, GSR, ERC1, HERC1, USP36, SEC11A, ZNF652, CKAP4, XPO1, GDI2, NCAPG2, PIR, ADAM17, CENPF, CHD4, PER2, ARFGEF1, SUZ12, MUSK, CMIP, KIF11, PTK2, RPH3AL,
MRTFA, USP3, ARFGEF2, MCM8, YME1L1, PHC3, SEL1L, RPLP0, PLEKHA5, SLC25A37, ZNF638, CSGALNACT1, FHIT, OGDH, RPL38, UBE2K, ALDH3A2, NAP1L1, ETF1, MKLN1, HELLS, ELOF1, SYAP1, FBXO17, NOSTRIN,
FUS, RASA2, FANCI, XRCC4, FNBP4, APBB2, LRIF1, TMSB10, BTBD1, ALMS1, SUPT6H, CAMKMT, RALY, OSBPL10, ELF2, TTC3, ATAD2, PTPN3, OPHN1, RAB1A, ATXN3, SPIDR, SCMH1, POU2F1, ARHGAP26,
NCEH1, PRC1, RPS17, PUS7, LTBP1, MTCL1, CLSTN1, ASPM, P4HB, TANC2, SFXN5, TPD52, SMC4, NSD2, KLF3, KARS1, LRMDA, POLR2A, KNTC1, DPY19L1, ARHGAP35, NEIL3, THADA, GFPT1, KDELR2,
SLC12A2, PPM1G, HJURP, MAP3K21, EIF2S2, NAA25, FGA, KIF4A, CPT1A, SNX25, STXBP4, GBE1, IBTK, ETFA, CYSTM1, SBF2, MCM4, ECPAS, RILPL1, TRIM37, DFFA, LRP12, SERPINA2, PCED1B, UBE3C,
PRKDC, CD44, SEPTIN9, WRN, CYP24A1, SMCHD1, MYH10, TESC, SLC25A2, MELK, BRD4, KIAA1958, KLF13, CKAP5, PRR11, MYO1D, UBA2, ARHGAP12, PAPSS2, FSTL4, GAREM1, GART, GPS2, QRICH1, IARS1,
PLAUR, TXN2, SPG7, EEF2K, AUTS2, CREBBP, RAPH1, SLC9A7, FN1, ABI2, YWHAQ, ST3GAL2, CLPTM1, BRCA1, NAMPT, GNB5, DIAPH3, SNRPB, RPL15, NFATC2IP, EDN1, ZNF33A, CSTPP1, VPS13C, WDR26,
ARID1B, KIF14, EPS8, FAM177A1, SHPRH, PITPNA, PBX3, H1-10, FMN1, MAP3K20, RPLP2, UBTF, TMED8, THRAP3, GTSE1, NAP1L4, FAM13B, GRAMD1B, TOM1L2, WWP2, MMS22L, FOXK2, AUP1, ENSA, SEMA3C,
RPL5, TRA2A, HACD3, ANAPC5, ASAP1, DNAJC1, KMT5B, TCF12, STAT5B, APP, SEC61A1, BMERB1, NVL, NR2C2, ZNRF3, AHI1, CEP170, AARS1, LUC7L, LOC112694756, ERICH1, ADGRE5, HACD2, UGGT2, HNRNPU,
STRN, YIPF5, ERRFI1, GCN1, ACTR3B, AKR1B10, RFWD3, MTHFD1L, NCAPD2, CP, MAPK6, RRP1B, ANTXR1, CCNY, CTCF, ACTN1, IGSF1, LRP5, RNPS1, HCFC1, VPS35L, LAMP1, NRF1, AKT3, NETO2,
UIMC1, ERH, DGKH, HNRNPF, SHKBP1, MTFMT, CUL5, LRP8, CD320, VEZT, AGO3, GMPS, NEDD1, GABPB1, NCOR1, VPS26A, REST, ECT2, DLG1, CUL3, HNRNPUL1, NTN4, PTGS2, NUSAP1, SPATS2,
PLCB1, SND1, CDC25C, KDM3B, PRG2, TASOR2, SYNCRIP, NRIP1, USP22, SGMS1, MACROD2, RPS16, PAQR5, FGB, RPN2, HSPA9, DSPP, LIPH, ARID2, NKAIN3, BRAF, TACC2, SLC25A21, DCTN4, DNA2,
KIF13A, ZNF704, GGA2, USP8, GOLGA4, ARPC2, HDLBP, FXYD5, ANAPC1, SYNRG, GRK5, NUP153, CELF1, YWHAB, CTSD, MCM10, MLPH, OSMR, SREBF2, CDS2, RPL30, ZNF280D, UNC5D, TRIM16, RPS6KA3,
RICTOR, AKAP1, COX8A, CLIC4, NPLOC4, LSM14A, IQGAP2, ZMIZ1, SUPT16H, TLK1, DNAJC5, DDX23, LGALS12, PPP2R3C, TM9SF4, LTBR, SLC38A2, MYO9B, AKIRIN1, AFF4, PTGES3, NEMF, CTBP2, KAT7, EEF1D,
LRRC23, INF2, VASP, ASH1L, PDS5B, CCDC9, SCFD2, PIGU, SNRNP70, CHGB, TRIM28, LRRK2, PSMD14, ADIPOR2, RTTN, DDX42, BIRC5, LONP2, WDFY3, LSG1, RSL24D1, SLC2A13, RABGAP1L, UBE2D2, ANKRD17,
USP24, ENOSF1, ASXL1, CHPT1, COX5A, LARP4B, TMPO, SLC35B4, AEBP2, PRPF4, RPS6KC1, LIMS1, CHAF1A, EWSR1, DUSP16, SECISBP2, CST3, RRBP1, RCOR1, SLC31A1, GK5, RBBP4, WDR20, PRKCE, FBXW7

Set: A549_SNS-314 Mesylate_10nM_24h
SNS-314 Mesylate 10nM perturbation in A549 cell line at 24h timepoint (Sci-Plex)
